# LJP005 HS578T 24H-WH-4-025-1.11

Organism: Homo sapiens
Source: Enrichr library LINCS L1000 Chem Pert
Set type: genes differentially expressed after treatment with a drug or compound
Resource: https://clue.io/

Up-regulated or higher (90):
- HMOX1 (heme oxygenase 1)
- CTSA (cathepsin A)
- PROS1 (protein S)
- SERPINF1 (serpin family F member 1)
- ASPN (asporin)
- YPEL5 (yippee like 5)
- GLUL (glutamate-ammonia ligase)
- VAT1 (vesicle amine transport 1)
- FOXO4 (forkhead box O4)
- HSD17B4 (hydroxysteroid 17-beta dehydrogenase 4)
- SPON1 (spondin 1)
- SELENBP1 (selenium binding protein 1)
- PHYH (phytanoyl-CoA 2-hydroxylase)
- ANGPTL2 (angiopoietin like 2)
- CES2 (carboxylesterase 2)
- PRDX2 (peroxiredoxin 2)
- INSIG1 (insulin induced gene 1)
- CAMLG (calcium modulating ligand)
- RNF128 (ring finger protein 128)
- LTBP1 (latent transforming growth factor beta binding protein 1)
- NUPR1 (nuclear protein 1, transcriptional regulator)
- SULT1A1 (sulfotransferase family 1A member 1)
- MMP3 (matrix metallopeptidase 3)
- NDRG1 (N-myc downstream regulated 1)
- GPNMB (glycoprotein nmb)
- MAF (MAF bZIP transcription factor)
- PCOLCE (procollagen C-endopeptidase enhancer)
- SDC2 (syndecan 2)
- SCD (stearoyl-CoA desaturase)
- SOX4 (SRY-box transcription factor 4)
- PLAAT4 (phospholipase A and acyltransferase 4)
- WWOX (WW domain containing oxidoreductase)
- TNC (tenascin C)
- NEU1 (neuraminidase 1)
- SULT1A2 (sulfotransferase family 1A member 2)
- ZCCHC24 (zinc finger CCHC-type containing 24)
- ADAMTS5 (ADAM metallopeptidase with thrombospondin type 1 motif 5)
- GLS (glutaminase)
- DGLUCY (D-glutamate cyclase)
- EEIG1 (estrogen-induced osteoclastogenesis regulator 1)
- MVP (major vault protein)
- GPX4 (glutathione peroxidase 4)
- RASGRP1 (RAS guanyl releasing protein 1)
- REEP5 (receptor accessory protein 5)
- TKT (transketolase)
- APOE (apolipoprotein E)
- CCNG1 (cyclin G1)
- LRP4 (LDL receptor related protein 4)
- VAV3 (vav guanine nucleotide exchange factor 3)
- RUNX1 (RUNX family transcription factor 1)
- BEX4 (brain expressed X-linked 4)
- ID2 (inhibitor of DNA binding 2)
- BEX3 (brain expressed X-linked 3)
- SLC5A3 (solute carrier family 5 member 3)
- TSC22D3 (TSC22 domain family member 3)
- GRN (granulin precursor)
- PBXIP1 (PBX homeobox interacting protein 1)
- SLC67A1 (solute carrier family 67 member 1)
- TRIB2 (tribbles pseudokinase 2)
- CHI3L1 (chitinase 3 like 1)
- ALDH3A2 (aldehyde dehydrogenase 3 family member A2)
- TPP1 (tripeptidyl peptidase 1)
- CEACAM6 (CEA cell adhesion molecule 6)
- ACOX2 (acyl-CoA oxidase 2)
- VCAN (versican)
- BDH2 (3-hydroxybutyrate dehydrogenase 2)
- MTMR11 (myotubularin related protein 11)
- ASS1 (argininosuccinate synthase 1)
- OBSL1 (obscurin like cytoskeletal adaptor 1)
- CALCRL (calcitonin receptor like receptor)
- TRIL (TLR4 interactor with leucine rich repeats)
- ZCCHC14 (zinc finger CCHC-type containing 14)
- CCDC85B (coiled-coil domain containing 85B)
- CDC25B (cell division cycle 25B)
- MAST4 (microtubule associated serine/threonine kinase family member 4)
- TMT1A (thiol methyltransferase 1A)
- H2AC6 (H2A clustered histone 6)
- PDIA5 (protein disulfide isomerase family A member 5)
- ABHD4 (abhydrolase domain containing 4, N-acyl phospholipase B)
- XIST (X inactive specific transcript)
- GAS1 (growth arrest specific 1)
- ANKRD10 (ankyrin repeat domain 10)
- MINDY1 (MINDY lysine 48 deubiquitinase 1)
- PTN (pleiotrophin)
- ROBO1 (roundabout guidance receptor 1)
- SPON2 (spondin 2)
- PLPP3 (phospholipid phosphatase 3)
- RAB31 (RAB31, member RAS oncogene family)
- SELENOP (selenoprotein P)
- AKR1C3 (aldo-keto reductase family 1 member C3)

Down-regulated or lower (97):
RGS4, GALNT3, CCNF, STC2, GNAS, TMPO, DSP, DDX3Y, CRIM1, PDGFA, RCAN1, TNFRSF12A, UGCG, MTCL1, EPHA2, EDN1, SLPI, KRT19, AXL, ANXA3, CPM, FABP5, TAGLN, IER3, GBP1,
RPS4Y1, PRSS23, WSB2, EIF5A, NRG1, CENPU, MMP7, UAP1, POLE2, DTL, TUBG1, MAP2K3, TSPAN4, FHL2, DKK1, CTPS1, KRT18, USP1, BIRC2, GALNT7, MAFF, BNIP3, CD24, ZWINT, ASCC3,
NET1, XBP1, CCN2, ATP1B1, DLK1, TUBB4B, FOSL1, DDX10, EIF1AY, CCND1, SLC16A3, KRT5, ALDH1A1, SRGN, SERPING1, MYBL1, CDCA4, SUV39H1, TYMS, TUBB3, CCN1, MELK, SMURF2, MSLN, FBXO21,
MICAL2, MCM5, GINS2, CCNA2, EMG1, ARHGAP29, KRT7, ADM, KDM5D, ITGB1BP1, NEDD9, STAT1, RRM2, CXCL9, NAV3, SERPINE1, CAV1, CDC25A, TGFBR2, PTX3, CDC6, IGFBP7
